Organism: Homo sapiens
Source: Harmonizome dataset CMAP Signatures of Differentially Expressed Genes for Small Molecules
Set type: small molecule perturbation
Association: gene-small molecule associations by differential expression of gene following small molecule perturbation
Measurement: gene expression by microarray

Increased expression (96):
PTPN18, SARM1, FLT3LG, RPL35A, RPL23AP32, FBN2, HSDL2, CMKLR2, STK16, NIPBL, NHERF1, VPS33A, MNDA, MMP13, MIIP, PLEKHB1, XIAP, AKAP13, SS18, CBFA2T2, RNF19B, NNAT, ARHGDIA, ATP9A, TMEFF1,
TMEM63A, SIX3, CFAP410, COQ7, IL15RA, IRAK4, BATF3, TLE4, BCL11B, DZIP3, EXOC5, DCLRE1A, ATXN3, CCDC85C, KDM4B, RAB2A, LOC57399, LMNB1, SYT1, PTGER3, ZNF117, SLC26A6, EDIL3, BTN3A1, PARP3,
EHMT2, OPA3, ZNF165, NID1, TPMT, TRIM14, ELMO2, APC, BLTP1, ASPSCR1, POMT2, SMAD5, KCND3, CFDP1, SULT1A2, COL6A1, TRAPPC13, CACNB3, XRCC3, PTPN21, SLC35D2, AP1S1, KIF5C, PRB1, METTL16,
HROB, PKD2L2, ELF3, UBAP2L, ATAD2B, KRIT1, ZNF79, GRK2, RUNX1-IT1, ZMYM5, TINAGL1, COL3A1, PDE6B, CDADC1, MBTD1, NF2, SLC25A16, PAIP2B, NCBP3, BAZ1B, PEX1

Decreased expression (99):
- SH3BGR (SH3 domain binding glutamate rich protein)
- ZNF862 (zinc finger protein 862)
- TWF2 (twinfilin actin binding protein 2)
- PLSCR4 (phospholipid scramblase 4)
- PRKCD (protein kinase C delta)
- MTMR12 (myotubularin related protein 12)
- AKR1C3 (aldo-keto reductase family 1 member C3)
- KIFC1 (kinesin family member C1)
- NDE1 (nudE neurodevelopment protein 1)
- DLL3 (delta like canonical Notch ligand 3)
- NR3C2 (nuclear receptor subfamily 3 group C member 2)
- FIG4 (FIG4 phosphoinositide 5-phosphatase)
- AP1G2 (adaptor related protein complex 1 subunit gamma 2)
- NXN (nucleoredoxin)
- RBM38 (RNA binding motif protein 38)
- GARRE1 (granule associated Rac and RHOG effector 1)
- HOXC8 (homeobox C8)
- ERN2 (endoplasmic reticulum to nucleus signaling 2)
- FAM53B (family with sequence similarity 53 member B)
- KYAT1 (kynurenine aminotransferase 1)
- RASSF1 (Ras association domain family member 1)
- KBTBD4 (kelch repeat and BTB domain containing 4)
- OTUB2 (OTU deubiquitinase, ubiquitin aldehyde binding 2)
- ZFHX3 (zinc finger homeobox 3)
- FSTL3 (follistatin like 3)
- TMSB15B (thymosin beta 15B)
- TOP6BL (TOP6B like initiator of meiotic double strand breaks)
- TDP1 (tyrosyl-DNA phosphodiesterase 1)
- MFGE8 (milk fat globule EGF and factor V/VIII domain containing)
- ALPK1 (alpha kinase 1)
- MPI (mannose phosphate isomerase)
- PPP2R1A (protein phosphatase 2 scaffold subunit Aalpha)
- SELENBP1 (selenium binding protein 1)
- PLEKHO2 (pleckstrin homology domain containing O2)
- RNF121 (ring finger protein 121)
- STBD1 (starch binding domain 1)
- DHX8 (DEAH-box helicase 8)
- USP5 (ubiquitin specific peptidase 5)
- TOMM40 (translocase of outer mitochondrial membrane 40)
- CUL9 (cullin 9)
- YJU2 (YJU2 splicing factor homolog)
- TIGD6 (tigger transposable element derived 6)
- PRAME (PRAME nuclear receptor transcriptional regulator)
- SEZ6L2 (seizure related 6 homolog like 2)
- MEIS1 (Meis homeobox 1)
- TRAPPC14 (trafficking protein particle complex subunit 14)
- DET1 (DET1 partner of COP1 E3 ubiquitin ligase)
- ODF2 (outer dense fiber of sperm tails 2)
- CLSPN (claspin)
- PIGZ (phosphatidylinositol glycan anchor biosynthesis class Z (Gwada blood group))
- MAP1S (microtubule associated protein 1S)
- MKS1 (MKS transition zone complex subunit 1)
- APLP1 (amyloid beta precursor like protein 1)
- LZTR1 (leucine zipper like post translational regulator 1)
- SDF2 (stromal cell derived factor 2)
- WDR76 (WD repeat domain 76)
- SOBP (sine oculis binding protein homolog)
- DOCK1 (dedicator of cytokinesis 1)
- SRBD1 (S1 RNA binding domain 1)
- ENDOG (endonuclease G)
- ASB6 (ankyrin repeat and SOCS box containing 6)
- ADGRF1 (adhesion G protein-coupled receptor F1)
- CCNT1 (cyclin T1)
- POLD1 (DNA polymerase delta 1, catalytic subunit)
- INF2 (inverted formin 2)
- RPGR (retinitis pigmentosa GTPase regulator)
- UBP1 (upstream binding protein 1)
- PITPNM1 (phosphatidylinositol transfer protein membrane associated 1)
- ACTMAP (actin maturation protease)
- SLC67A1 (solute carrier family 67 member 1)
- TUBA3C (tubulin alpha 3c)
- APOO (apolipoprotein O)
- ZBTB24 (zinc finger and BTB domain containing 24)
- PDZD2 (PDZ domain containing 2)
- KCTD20 (potassium channel tetramerization domain containing 20)
- IL7R (interleukin 7 receptor)
- UBXN6 (UBX domain protein 6)
- PTPN9 (protein tyrosine phosphatase non-receptor type 9)
- CADPS2 (calcium dependent secretion activator 2)
- ZBTB25 (zinc finger and BTB domain containing 25)
- PALB2 (partner and localizer of BRCA2)
- CDC42BPB (CDC42 binding protein kinase beta)
- PHKG2 (phosphorylase kinase catalytic subunit gamma 2)
- CYP27A1 (cytochrome P450 family 27 subfamily A member 1)
- PLCB3 (phospholipase C beta 3)
- NBEAL2 (neurobeachin like 2)
- EDC3 (enhancer of mRNA decapping 3)
- ZNF770 (zinc finger protein 770)
- ZNF813 (zinc finger protein 813)
- SGTA (small glutamine rich tetratricopeptide repeat co-chaperone alpha)
- ARHGAP45 (Rho GTPase activating protein 45)
- FKBPL (FKBP prolyl isomerase like)
- AGBL5 (AGBL carboxypeptidase 5)
- TMEM209 (transmembrane protein 209)
- MYLK (myosin light chain kinase)
- TINF2 (TERF1 interacting nuclear factor 2)
- FAAP24 (FA core complex associated protein 24)
- SIX1 (SIX homeobox 1)
- GRWD1 (glutamate rich WD repeat containing 1)

Gene list: dyclonine-7261
